# CRCGN009_HEPG2_24H:M04

Organism: Homo sapiens
Source: Harmonizome dataset Carcinogenome Chemical Perturbation Carcinogenicity Signatures
Set type: small molecule perturbation
Association: gene-small molecule perturbation associations by differential expression of gene following small molecule perturbation
Measurement: gene expression by L1000 assay

di(2-ethylhexyl)phthalate 5.0 um perturbation at 24 h in HEPG2 (Carcinogenome)

Increased expression (56):
- CASP2 (caspase 2)
- HLA-DMA (major histocompatibility complex, class II, DM alpha)
- AMDHD2 (amidohydrolase domain containing 2)
- GATA3 (GATA binding protein 3)
- STIMATE (STIM activating enhancer)
- INPP4B (inositol polyphosphate-4-phosphatase type II B)
- GPER1 (G protein-coupled estrogen receptor 1)
- EPHB2 (EPH receptor B2)
- ABHD6 (abhydrolase domain containing 6, acylglycerol lipase)
- CYCS (cytochrome c, somatic)
- HEBP1 (heme binding protein 1)
- MAP7 (microtubule associated protein 7)
- JADE2 (jade family PHD finger 2)
- E2F2 (E2F transcription factor 2)
- TATDN2 (TatD DNase domain containing 2)
- EIF2S3 (eukaryotic translation initiation factor 2 subunit gamma)
- ADGRE5 (adhesion G protein-coupled receptor E5)
- GSTZ1 (glutathione S-transferase zeta 1)
- RPL39L (ribosomal protein L39 like)
- NOSIP (nitric oxide synthase interacting protein)
- DCUN1D4 (defective in cullin neddylation 1 domain containing 4)
- DIPK1A (divergent protein kinase domain 1A)
- LSR (lipolysis stimulated lipoprotein receptor)
- HS2ST1 (heparan sulfate 2-O-sulfotransferase 1)
- MMP13 (matrix metallopeptidase 13)
- WDR76 (WD repeat domain 76)
- NUCB2 (nucleobindin 2)
- STK10 (serine/threonine kinase 10)
- MTA2 (metastasis associated 1 family member 2)
- THRAP3 (thyroid hormone receptor associated protein 3)
- LIME1 (Lck interacting transmembrane adaptor 1)
- MLLT1 (MLLT1 super elongation complex subunit)
- GRTP1 (growth hormone regulated TBC protein 1)
- CEPT1 (choline/ethanolamine phosphotransferase 1)
- AKT2 (AKT serine/threonine kinase 2)
- EPYC (epiphycan)
- HDGFL3 (HDGF like 3)
- CHRND (cholinergic receptor nicotinic delta subunit)
- MEF2C (myocyte enhancer factor 2C)
- SLC26A1 (solute carrier family 26 member 1)
- CACNA1E (calcium voltage-gated channel subunit alpha1 E)
- LHX5 (LIM homeobox 5)
- CCNE2 (cyclin E2)
- MTSS2 (MTSS I-BAR domain containing 2)
- PDCD1 (programmed cell death 1)
- STAT2 (signal transducer and activator of transcription 2)
- LOC124900193 (uncharacterized LOC124900193)
- ST3GAL1 (ST3 beta-galactoside alpha-2,3-sialyltransferase 1)
- PCBD1 (pterin-4 alpha-carbinolamine dehydratase 1)
- PCDHA10 (protocadherin alpha 10)
- TAF9B (TATA-box binding protein associated factor 9b)
- RNASE12 (ribonuclease A family member 12 (inactive))
- LBX1 (ladybird homeobox 1)
- CCNF (cyclin F)
- LCN2 (lipocalin 2)
- CRYGC (crystallin gamma C)

Decreased expression (26):
KDM3A, CNDP2, PCNA, CCNB2, VAT1, CDC20, NGRN, SPAG4, FIS1, NRIP1, FABP5, PPP2R3C, POLR2I, SNX11, FASTKD5, NT5DC2, SEC24C, CASP7, HERPUD1, SMNDC1, CHIC2, RPS4Y1, WASHC4, CSK, SLC35F2,
AKAP8
